Organism: Homo sapiens
Source: CM4AI KOLF21J CRISPRi Gene Perturbation Atlas, Harmonizome

Up-regulated genes (216):
NIPSNAP2, PLA2G2C, MSLN, CCDC110, GPATCH4, FBXO47, AGBL2, ADGRF5, TEX19, SLC6A12, KRTAP5-2, COL9A1, C1QL2, SLC25A6, BIRC2, KLK14, SRP14, GGT6, NIFK, CMPK2, FGF16, SBF2, TP53AIP1, CLIP1, ATP4A,
KLHL10, COA4, GRB14, CRIP2, PCDHAC2, WDR12, OCM, C1orf122, KCNH7, MSMP, SCN3A, H2AC1, CCR8, AKAP14, DLX5, CARD18, HTR1B, GLS2, UCN, COX18, NUP107, SPAG4, UBE2V1, DND1, SLC19A2,
SUGCT, TMEM147, ZNF212, LHFPL5, SERPINC1, PTGS1, PLA1A, SLC22A7, ZNF467, DOCK3, HNRNPA1, RNASE6, ARHGEF15, CCDC9B, SYCE2, TWIST1, FFAR4, NPIPB5, TMEM225B, SLC23A3, EPB42, TTF1, CSNK2A3, HP, ABCA12,
PSTPIP1, KCNK7, ATP13A4, SLPI, EPHB2, CLIC5, SSX3, TMEM151A, MYL5, BAHCC1, PLET1, PIP, CD6, CD38, STXBP1, SPINK7, NAT14, NR5A1, TXNL4A, APOL6, DRC5, OGFRL1, KCNC4, PXT1, PPIL1,
CHIT1, SMURF2, OR10A2, ANKRD65, PITX3, MYH13, EXOC7, GNAT3, ABCG8, SHOX, FOSB, OR2A14, WDR64, TCHH, ACSBG2, ITPR1, FAM3D, CDS1, HRG, MAGEA4, TMIGD2, ASB5, DPRX, WFDC10B, GPR87,
DLK2, TBXT, IMPG2, CLEC12B, GOLGA8N, GJB3, PITPNM3, ZSWIM2, CXCL16, ADGRF1, APOL3, MBLAC1, KIAA0319L, HSP90AA1, AIMP1, ZNF843, ITIH2, UBE2L5, GRK7, HEATR5A, TEKT5, MICOS10, PRRT4, EGR2, SPNS2,
IRF1, KIF4B, HSD17B13, BANP, PLN, REN, ATOH1, CDH22, NIPAL4, LMO7, LCE1C, ARSA, ZFP69B, RPL27A, DHFR2, CDH19, TTC36, MYEOV, CAB39, GOLGA6A, RBM46, GRB7, LY6K, SPAAR, VWA3A,
CATSPERB, FNDC8, RPA4, XCL2, FYB1, FOXE3, DRC7, STRA8, CTPS2, PCDHGA9, H3C7, MAB21L2, RPL32, ADH1B, PLPP4, SPACA9, MRPL43, ADCY4, CERS5, SAPCD1, CLEC18A, MAMDC4, KCNB1, RFC4, POGZ,
LTB4R2, KCNK4, UCMA, CYP2D6, IGFBP7, CCNE1, USH1G, CNGB1, ZNF578, SETSIP, IL4I1, ANKRD53, SEMA6D, GARIN5A, NDFIP1, HMGCS2

Silenced gene: SERPINB6
